BRD-K52911425_-666_HCC515_6.0_h_10.0_um
Homo sapiens, Harmonizome dataset LINCS L1000 CMAP Signatures of Differentially Expressed Genes for Small Molecules

Set type: small molecule perturbation
Association: gene-small molecule associations by differential expression of gene following small molecule perturbation
Measurement: gene expression by L1000 assay

Increased expression (27):
- SLC38A2 (solute carrier family 38 member 2)
- MAGEA6 (MAGE family member A6)
- PACSIN3 (protein kinase C and casein kinase substrate in neurons 3)
- CD55 (CD55 molecule (Cromer blood group))
- TARP (TCR gamma alternate reading frame protein)
- MAGEA3 (MAGE family member A3)
- WDTC1 (WD and tetratricopeptide repeats 1)
- PERP (p53 apoptosis effector related to PMP22)
- NEAT1 (nuclear paraspeckle assembly transcript 1)
- PLXND1 (plexin D1)
- TM4SF1 (transmembrane 4 L six family member 1)
- AMIGO2 (adhesion molecule with Ig like domain 2)
- HMOX1 (heme oxygenase 1)
- NUPR1 (nuclear protein 1, transcriptional regulator)
- OGT (O-linked N-acetylglucosamine (GlcNAc) transferase)
- SCD (stearoyl-CoA desaturase)
- DOCK9 (dedicator of cytokinesis 9)
- TXNIP (thioredoxin interacting protein)
- TPP1 (tripeptidyl peptidase 1)
- 1060P11.3
- CXADR (CXADR cell adhesion molecule)
- MTUS1 (microtubule associated scaffold protein 1)
- TSC22D3 (TSC22 domain family member 3)
- DSP (desmoplakin)
- MAP7 (microtubule associated protein 7)
- SAT1 (spermidine/spermine N1-acetyltransferase 1)
- HBP1 (HMG-box transcription factor 1)

Decreased expression (30):
- EFNB2 (ephrin B2)
- TUBB2A (tubulin beta 2A class IIa)
- EIF2S1 (eukaryotic translation initiation factor 2 subunit alpha)
- RGS2 (regulator of G protein signaling 2)
- FOSL1 (FOS like 1, AP-1 transcription factor subunit)
- HSPA1A (heat shock protein family A (Hsp70) member 1A)
- NQO1 (NAD(P)H quinone dehydrogenase 1)
- TIPARP (TCDD inducible poly(ADP-ribose) polymerase)
- BAG2 (BAG cochaperone 2)
- BST2 (bone marrow stromal cell antigen 2)
- RHOBTB3 (Rho related BTB domain containing 3)
- EIF5 (eukaryotic translation initiation factor 5)
- RNF128 (ring finger protein 128)
- PHLDA1 (pleckstrin homology like domain family A member 1)
- CXCL8 (C-X-C motif chemokine ligand 8)
- DNAJB1 (DnaJ heat shock protein family (Hsp40) member B1)
- LGALS1 (galectin 1)
- HPGD (15-hydroxyprostaglandin dehydrogenase)
- CXCL3 (C-X-C motif chemokine ligand 3)
- ENC1 (ectodermal-neural cortex 1)
- CDC25A (cell division cycle 25A)
- PIK3R1 (phosphoinositide-3-kinase regulatory subunit 1)
- PRPF4 (pre-mRNA splicing tri-snRNP complex factor PRPF4)
- NOP16 (NOP16 nucleolar protein)
- MINDY1 (MINDY lysine 48 deubiquitinase 1)
- EREG (epiregulin)
- HSPH1 (heat shock protein family H (Hsp110) member 1)
- JMJD6 (jumonji domain containing 6, arginine demethylase and lysine hydroxylase)
- PSD3 (pleckstrin and Sec7 domain containing 3)
- PRR7 (proline rich 7, synaptic)
